# Vinblastine (sulfate)_HOP62

Organism: Homo sapiens
Source: Harmonizome dataset Tahoe Therapeutics Tahoe 100M Perturbation Atlas
Set type: drug perturbation
Association: gene-drug perturbation associations by differential expression of gene following drug perturbation
Measurement: gene expression by RNA-seq

Vinblastine (sulfate) perturbation in HOP62 cell line (Tahoe Therapeutics)

Increased expression (100):
HSP90B1 HSP90AA1 KCNMA1 GBE1 ENO1 HSP90AB1 PLOD2 ASPH HSPA5 HNRNPA2B1 NAV1 PDIA3 MAML3 PITPNC1 CALR ZBTB38 AFF3 STC1 COL5A1 CANX TRIO PRELID2 PTPRM WWOX CALM1
PFKFB4 SIPA1L1 COL6A3 HMGA2 PDIA4 INTS6 RUNX1 CXCL8 NAV2 PRKCA TPM3 BZW1 LDHA GPC5 PTK2 SQSTM1 RRM2 SLC2A3 BNIP3L TPT1 NUCKS1 MCL1 TTC3 DTNA ATXN1
RAD51B SPTBN1 TNS1 JARID2 AGAP1 SPOCK1 TOP2A PRKDC HSPD1 HNRNPH1 BACE2 HIVEP2 DIAPH2 ZSWIM6 ZNF638 FRMD4A PRSS23 SMC4 RCOR1 CSNK1A1 DST NPM1 SFPQ TAS2R14 KTN1
GOLGB1 PDIA6 CFAP20DC NALF1 LIMS1 HDAC9 PCBP2 DNAJC5 SYNE2 ABTB2 BICD1 ITPR1 AEBP2 ENPP1 PMEPA1 LRBA GFPT1 LRRC23 PKM RABGEF1 B2M HNRNPU MAGI2 CENPF SH3KBP1

Decreased expression (100):
GAPDH, SERPINE1, FN1, TMSB10, CD44, NDRG1, MT2A, TENM2, IGF2, GLIS3, EGR1, COL6A2, LOX, ITGA3, ACTG1, ANKRD28, COL6A1, SBF2, IGF2BP2, RTN4, TNNC1, RASSF8, AKT3, LOC112694756, KLF7,
OSMR, SPARC, SMURF2, AKAP12, ELL2, IGFBP3, FNDC3B, MT1X, CCND1, RNF24, RPL35A, EXT1, PTPN12, PHLDA1, RICTOR, NAMPT, ACTN4, CD109, RNF149, TUBB, IL1B, RFX8, RPS19, BASP1, WDR45B,
USP3, IGFBP4, RRBP1, UACA, ITGB1, VIM, SPAG9, PLEC, TUBB6, MYL12A, HIF1A, MAP3K2, SLC6A6, PABPC1, NPEPPS, CBFA2T2, LGALS1, RASA3, YBX3, ALDH1A3, ATP2B1, SCD, FTH1, IL1RAPL1, SREBF2,
KMT2C, TUBB4B, AGRN, DUSP6, PRRC2C, AMN1, RLF, MAP4K4, ANTXR2, WDFY2, TMEM165, SPRED1, TUBA1B, NECTIN2, TWSG1, FBXL2, ITGA5, SPRED2, POLR2A, TXNIP, BSG, TMEM41B, TENT4A, UBE2R2, CDK17
